CPC012 VCAP 24H-BRD-K10010115-10.0
Homo sapiens, Enrichr library LINCS L1000 Chem Pert

Set type: genes differentially expressed after treatment with a drug or compound
Resource: https://clue.io/

Up-regulated or higher (28):
- AASS (aminoadipate-semialdehyde synthase)
- ACO2 (aconitase 2)
- AKT1 (AKT serine/threonine kinase 1)
- ANKRD12 (ankyrin repeat domain 12)
- BMAL1 (basic helix-loop-helix ARNT like 1)
- BNC2 (basonuclin zinc finger protein 2)
- C6orf62 (chromosome 6 open reading frame 62)
- CASKIN2 (CASK interacting protein 2)
- CD81 (CD81 molecule)
- CDKN2D (cyclin dependent kinase inhibitor 2D)
- CLN3 (CLN3 lysosomal/endosomal transmembrane protein, battenin)
- EP300 (EP300 lysine acetyltransferase)
- EPS15 (epidermal growth factor receptor pathway substrate 15)
- ERGIC3 (ERGIC and golgi 3)
- GUCY1B1 (guanylate cyclase 1 soluble subunit beta 1)
- HAX1 (HCLS1 associated protein X-1)
- HBB (hemoglobin subunit beta)
- HUS1 (HUS1 checkpoint clamp component)
- ITCH (itchy E3 ubiquitin protein ligase)
- L1CAM (L1 cell adhesion molecule)
- NRSN2 (neurensin 2)
- PKP3 (plakophilin 3)
- POLD4 (DNA polymerase delta 4, accessory subunit)
- PTK2B (protein tyrosine kinase 2 beta)
- PTPN22 (protein tyrosine phosphatase non-receptor type 22)
- STK10 (serine/threonine kinase 10)
- SYNGR3 (synaptogyrin 3)
- TCF12 (transcription factor 12)

Down-regulated or lower (11):
AKIRIN2-AS1, ARF1, BCAT1, BMP1, CPOX, EIF2B3, HCN2, ODR4, P4HA2, RAD50, TAF1A
